Gene list: CPC002 HA1E 6H-pd 98059-10.0
Species: Homo sapiens
Database: Enrichr library LINCS L1000 Chem Pert
Set type: genes differentially expressed after treatment with a drug or compound
Resource: https://clue.io/

Up-regulated or higher (85):
ABI2, ADRA1A, AK2, ANK1, BAG3, C2CD2L, CACNA1G, CAPRIN1, CBLL1, CEBPZ, COX7A2, COX7B, CR2, CTNNAL1, CUL9, DDB1, DECR2, DEPTOR, DNASE1L2, DUSP7, DYNC1LI2, EDA2R, EXOSC4, FAM168A, FOXM1,
GMFB, GSAP, HMBS, HSPG2, HTR3A, IDS, IDUA, IFNA14, IFT122, IFT81, IGHM, IGHMBP2, IL17RC, INPP5B, ITGB1BP1, ITSN1, ITSN2, JAG2, KCNA2, KCND3, LRTM1, MARS1, MCTP1, MPP3, MPZL1,
NPEPL1, NPHP4, NR4A3, NRXN2, OCEL1, OGT, PDGFRA, PGGT1B, PHKA1, PIP4K2A, PKLR, PLEKHH3, PPP1R14B, PRR14, PSG3, PTN, REEP4, RELB, RETSAT, RGS5, RPA1, RPL18, RREB1, SLC25A13, SOX11,
SYNRG, TADA3, TAFAZZIN, TAPBPL, TCP11L1, TJAP1, TXNRD1, USP15, WNT7A, WSB2

Down-regulated or lower (39):
GCAT, CHEK1, CHMP6, ARL2BP, AAGAB, ATG3, BUB1, CELSR3, ATP6V1E1, FAT1, DNAAF2, APBA1, ABHD5, ARHGAP25, ASMT, BLM, DMWD, REX1BD, BSPRY, CLDN7, BLOC1S1, CFLAR, DOCK5, BMP10, BEND5,
HLA-DRA, CPS1, BABAM2, L1TD1, CPS1-IT1, EIF1AX, HESX1, AMDHD2, C1orf21, RMC1, ADCY2, EHD1, EPOR, CD7
